GSE145070 Bscl2f fvsBscl2f fUcp1Cre Mm BAT
Homo sapiens, Enrichr library Diabetes Perturbations GEO 2022

Study: GSE145070
Set type: genes differentially expressed in disease samples or models against controls
Resource: https://appyters.maayanlab.cloud/#/Gene_Expression_T2D_Signatures

Up-regulated or higher (151):
SLC9B1, CLDN23, CLDN22, ATP8B3, RGN, A1BG, TBX21, MEIOC, OPRD1, CLDN11, DRAXIN, CIDEB, CYP7A1, TMEM132C, IDI2, PNMA3, NKAIN3, RPS12, DIO3, MYH1, SLC6A2, GRID1, PPEF2, CLCA2, MYH6,
F11, CES5A, PIPOX, CXCR5, DRC12, KCNC4, GNAT3, SEZ6L, KLC3, NT5C1A, EPHA10, TCEAL3, ENKUR, PTPRN2, SYCP1, MYT1L, ADAM21, MROH8, TUBB3, FAM163B, FMN2, LMOD2, TRIM15, GPBAR1, SLC2A5,
NR1H4, CIMIP4, SYT5, DIRAS1, STRC, GZMK, RSPO4, TNNT1, TRH, HEATR9, GP1BB, LMX1B, MYLK3, SMLR1, ADRA2A, DOK5, PPP1R42, TMEM210, DTHD1, SCN2B, KLHL34, SV2A, BEX2, IGFN1, SCN11A,
COL9A2, LRRC30, MGST2, MIOX, GPHA2, SPATC1L, MUC13, KCNJ10, PLEKHD1, FRMD5, ANKRD45, DNASE1L3, TACR1, TRIM9, SLC15A5, TMEM229A, DTX1, THBS4, IGFBP1, MPO, PLS1, POU6F2, ONECUT2, MYL3, IL12RB2,
TUBB1, ASB12, HS3ST4, POU1F1, TDRD5, CSRNP3, LHX5, FOXB1, MYADML2, CRB1, OTOS, SVOP, HEPACAM, POPDC1, MYH7, RAB33A, AFF2, STYX, CCDC154, KLRC3, COL25A1, SNAI3, KHDRBS2, HCN4, F5,
USH1G, FER1L6, MESP2, KLK11, KLK14, GTF2A1L, IFNG, TMEM125, TEKT1, SHISA7, OLIG3, DRC2, RIMKLB, GCM1, MYF5, SORCS3, KCNJ9, ATP4B, CRYBB1, DISP2, CSMD2, TNNC1, ASCL2, BSCL2, TRIM55,
TCP11
